Organism: Homo sapiens
Source: Enrichr library LINCS L1000 Chem Pert
Set type: genes differentially expressed after treatment with a drug or compound
Resource: https://clue.io/

Up-regulated or higher (143):
HDC, BCLAF1, HLA-DRA, NR2F6, ATOSB, TP53AIP1, ZSCAN12, GNAI3, ZSCAN16, ATP2B1, CREB3L1, ARID4A, OR2W1, GNL3L, TMEM132A, BTNL8, BARD1, PON1, RARB, NPBWR2, CGGBP1, ATP8A1, B9D2, LILRB3, PMPCA,
CCDC92, ZPBP, ZNF79, ERBIN, EDF1, EPS8, ARL6IP1, ZNF839, GUF1, CYP2R1, ATXN2L, ZNHIT1, CLDN7, CLN8, CDC14B, AKAP13, CSN1S1, PNLIPRP2, ARID4B, SHTN1, TG, SEC61A2, ATAD2, GOLGA3, PLP2,
GOLGA1, ITGA2B, ZP2, NSUN5P1, ZNHIT6, DDX31, B4GALT1, ARHGAP35, CHD4, ASCL1, PMP22, IL22RA1, PIGF, ANK2, ZRSR2, ASMT, KCNJ12, CDC40, TMEM230, ZNRF4, XPNPEP2, ZNF787, NPM1, ATP2B3, ELK4,
ZNHIT2, ST3GAL6, ITGB3, NRG1, PTPN22, APMAP, MBNL1, ATG3, ZNHIT3, ARHGEF17, PRY, EPS15, ABHD2, NVL, MFNG, ENPP1, RPS16, CDC42, FZD1, IGFALS, ATP5MG, ZZEF1, ZNF93, NPM3, CCNF,
ITGB6, IFNA2, DSP, PRAME, CENPN, ELOC, KAT7, ITGB5, DGCR6L, CAPN10, POLR1HASP, GPRASP3, RAB11FIP2, PDE4DIP, FBXW10B, LAMA4, SNTB2, JAG1, CD86, ZNF783, ZYX, CTRB2, CBFA2T2, PGRMC1, PPFIBP2,
ATP8A2, CHCHD7, EIF2S2, IGF2R, SZRD1, DBH, AK4, ATG9A, BAHCC1, FAM215A, BUB1, APOOL, CERS4, ZNF84, ASB4, ZNF586, SLC66A2, AP1M2

Down-regulated or lower (98):
- FCER1G (Fc epsilon receptor Ig)
- KAT8 (lysine acetyltransferase 8)
- COPS8 (COP9 signalosome subunit 8)
- EVL (Enah/Vasp-like)
- CASP6 (caspase 6)
- E2F1 (E2F transcription factor 1)
- AP3S2 (adaptor related protein complex 3 subunit sigma 2)
- PRKAR1A (protein kinase cAMP-dependent type I regulatory subunit alpha)
- ADAM22 (ADAM metallopeptidase domain 22)
- RBKS (ribokinase)
- TOMM34 (translocase of outer mitochondrial membrane 34)
- KIAA0509
- CTSD (cathepsin D)
- AOX1 (aldehyde oxidase 1)
- ITGB4 (integrin subunit beta 4)
- PARP1 (poly(ADP-ribose) polymerase 1)
- C8A (complement C8 alpha chain)
- FBN1 (fibrillin 1)
- CDV3 (CDV3 homolog)
- CACNG2 (calcium voltage-gated channel auxiliary subunit gamma 2)
- PLEKHM1 (pleckstrin homology and RUN domain containing M1)
- ITCH (itchy E3 ubiquitin protein ligase)
- HOXD10 (homeobox D10)
- ACAA1 (acetyl-CoA acyltransferase 1)
- COL4A3 (collagen type IV alpha 3 chain)
- H4C11 (H4 clustered histone 11)
- EXOG (exo/endonuclease G)
- ALDH4A1 (aldehyde dehydrogenase 4 family member A1)
- PWP1 (PWP1 homolog, endonuclein)
- OGFRL1 (opioid growth factor receptor like 1)
- ADAM23 (ADAM metallopeptidase domain 23)
- BEX4 (brain expressed X-linked 4)
- DMPK (DM1 protein kinase)
- ECPAS (Ecm29 proteasome adaptor and scaffold)
- KIAA0319L (KIAA0319 like)
- MVB12B (multivesicular body subunit 12B)
- CYP1A2 (cytochrome P450 family 1 subfamily A member 2)
- NPAS2 (neuronal PAS domain protein 2)
- CHST2 (carbohydrate sulfotransferase 2)
- DTX2 (deltex E3 ubiquitin ligase 2)
- CYP51A1 (cytochrome P450 family 51 subfamily A member 1)
- ABHD17A (abhydrolase domain containing 17A, depalmitoylase)
- IKBKB (inhibitor of nuclear factor kappa B kinase subunit beta)
- TCF3 (transcription factor 3)
- EVI5 (ecotropic viral integration site 5)
- FGA (fibrinogen alpha chain)
- GTF3C2 (general transcription factor IIIC subunit 2)
- GRIN1 (glutamate ionotropic receptor NMDA type subunit 1)
- ELAVL1 (ELAV like RNA binding protein 1)
- RAB27A (RAB27A, member RAS oncogene family)
- DHX38 (DEAH-box helicase 38)
- FKBP2 (FKBP prolyl isomerase 2)
- TNFRSF21 (TNF receptor superfamily member 21)
- GALE (UDP-galactose-4-epimerase)
- CXCR4 (C-X-C motif chemokine receptor 4)
- FAM53B (family with sequence similarity 53 member B)
- BAG3 (BAG cochaperone 3)
- CEP164 (centrosomal protein 164)
- CTF1 (cardiotrophin 1)
- INO80B (INO80 complex subunit B)
- NEUROG3 (neurogenin 3)
- CUL4B (cullin 4B)
- DYNLT3 (dynein light chain Tctex-type 3)
- EPOR (erythropoietin receptor)
- ZNF821 (zinc finger protein 821)
- HSPB7 (heat shock protein family B (small) member 7)
- CAPN1 (calpain 1)
- DDR1 (discoidin domain receptor tyrosine kinase 1)
- ALOX5AP (arachidonate 5-lipoxygenase activating protein)
- VAMP1 (vesicle associated membrane protein 1)
- ARFGAP1 (ARF GTPase activating protein 1)
- CFAP68 (cilia and flagella associated protein 68)
- CASP7 (caspase 7)
- CDK3 (cyclin dependent kinase 3)
- KYAT3 (kynurenine aminotransferase 3)
- CD63 (CD63 molecule)
- TBPL1 (TATA-box binding protein like 1)
- SINHCAF (SIN3-HDAC complex associated factor)
- PLOD3 (procollagen-lysine,2-oxoglutarate 5-dioxygenase 3)
- LDAH (lipid droplet associated hydrolase)
- AOAH (acyloxyacyl hydrolase)
- CYP4A11 (cytochrome P450 family 4 subfamily A member 11)
- TSPAN4 (tetraspanin 4)
- ZNF83 (zinc finger protein 83)
- IKBKE (inhibitor of nuclear factor kappa B kinase subunit epsilon)
- SCARB1 (scavenger receptor class B member 1)
- CDC23 (cell division cycle 23)
- ATP6V0C (ATPase H+ transporting V0 subunit c)
- OSBPL7 (oxysterol binding protein like 7)
- GPX1 (glutathione peroxidase 1)
- MAB21L1 (mab-21 like 1)
- GRIA4 (glutamate ionotropic receptor AMPA type subunit 4)
- CDH3 (cadherin 3)
- DDX5 (DEAD-box helicase 5)
- FGFR4 (fibroblast growth factor receptor 4)
- FUS (FUS DNA/RNA binding protein)
- FBXL6 (F-box and leucine rich repeat protein 6)
- DMWD (DM1 locus, WD repeat containing)

Set: CPC006 NCIH1694 6H-imd 0354-10.0
